# CHRNA4

Organism: Homo sapiens
Source: Harmonizome dataset LINCS L1000 CMAP CRISPR Knockout Consensus Signatures
Set type: gene perturbation
Association: gene-gene associations by differential expression of gene A following perturbation of gene B
Measurement: gene expression by L1000 assay

cholinergic receptor, nicotinic, alpha 4 (neuronal). This gene encodes a nicotinic acetylcholine receptor, which belongs to a superfamily of ligand-gated ion channels that play a role in fast signal transmission at synapses. These pentameric receptors can bind acetylcholine, which causes an extensive change in conformation that leads to the opening of an ion-conducting channel across the plasma membrane. This protein is an integral membrane receptor subunit that can interact with either nAChR beta-2 or nAChR beta-4 to form a functional receptor. Mutations in this gene cause nocturnal frontal lobe epilepsy type 1. Polymorphisms in this gene that provide protection against nicotine addiction have been described. Alternative splicing results in multiple transcript variants. [provided by RefSeq, Feb 2012] (NCBI Entrez Gene Database, 1137)

Increased expression (250):
LCN2, CXCL8, IPO13, UCHL1, NVL, LYN, LTF, BPHL, GNAS, RGS10, CYP1B1, SLPI, ENC1, RGCC, KRT19, HSPA1A, MAL, KCNN2, PNMA8A, MAP9, NAMPT, EGR1, IFIT1, MMP7, GABRP,
INHBA, EYA2, THBS2, ADO, SPRED2, MOXD1, TNFAIP3, PHLDA2, DEGS1, ZIC1, EMP1, TREM1, VCAN, TFDP2, CLEC11A, IFI44L, PHACTR1, SERPINB2, SCG5, HMGCS1, PITX3, PLAAT4, PTK2B, CTSD, CHI3L1,
BMP7, GSDME, CRYAB, MX1, HDAC9, BAMBI, GADD45B, DIPK1A, UBE2L6, GADD45A, PRAME, FTH1, PCDH9, FGF1, VAV3, XIC, PHYH, RORA, HACD1, FAM171A1, EFEMP1, ZNF281, GFAP, PECR, TRAPPC6A,
DOK5, SFRP4, PLK2, CCL20, CHP1, KYNU, MLF1, EGR2, TNFSF10, PCP4, CNPY3, ASS1, LBH, LITAF, FOXG1, BPIFA1, MGP, ANXA1, ZNF277, PEG3, PMP2, DDX11, LZTS3, ZMAT3, NT5E,
ABCF1, ZBTB10, PLAAT3, ALOX5AP, STK26, H2AC25, RUBCNL, HTRA1, BEX4, IFI44, ARL4C, MAMLD1, S100A8, LHPP, PARD3, ZNF195, CLDN3, NOL3, IDI1, PROM1, INAVA, AGTPBP1, BAG2, KLHL24, SPOCK2,
PLAUR, STAT4, ADAM9, ACOT13, LPXN, PRKCQ, MYO6, ABLIM1, S100A9, RCBTB2, DDIT3, PADI2, OGFRL1, RGS4, C5AR1, KIF1A, ZNF271P, CLDN8, ARPC3, CLEC5A, ARL8B, BBOX1, ACOX2, MUC16, GPRC5A,
CCDC88A, SMYD3, MYO5A, SCN3A, CERT1, HSPA12A, GLDC, NFIL3, SNHG32, LRRC8D, KCTD12, RIPK2, ARMCX1, HERC6, CRIPT, TSPYL5, VTCN1, ARHGAP22, IKBKE, SLC1A3, DPP6, PIK3CA, QPCT, PCSK1N, SLC5A6,
GPR88, CA8, SERPINA3, TUBB2A, FABP7, BRD2, PRRG4, IFIH1, RGS2, STK38L, TUBB2B, ATP1B2, CFAP20, TIMM22, ELOVL5, FOLR1, CDH6, RAP2C, NFYA, DEPTOR, VEGFA, ITGB8, KLF6, IER5, LYRM4,
SCEL, DUSP10, COL9A2, PPP1R9A, KCNJ16, ATP6V0E1, FMO3, HSP90AA1, KLK5, MRPL33, MMP8, SRPX2, DEFB1, SERPINA5, HOMER2, MICA, KRT81, SLC2A3, TMEM255A, SLC12A8, PIK3C3, COPS2, LHFPL2, NPC2, CEMIP,
SSBP2, PRKCA, CEACAM8, BZW1, LTBP2, SOX10, AKIRIN1, NSA2, NME5, TNFSF4, DHFR, CD7, CHI3L2, ALB, ABHD11, HSPH1, TESC, SAT1, ACSL3, CD52, PARP8, EIF3H, BPI, CD58, S100A10

Decreased expression (250):
DNAJA3, CXCL14, LYZ, CA2, FABP4, CLU, ADIRF, PRDX2, NNMT, SELENOP, TBX3, ID1, SLC6A8, CD36, VWF, CXCL9, CAV1, C1QA, ACAT2, TFF3, PLA2G2A, IMPA2, ITGA6, SPARCL1, ENPP2,
SLC30A1, PDGFD, CPE, HMGCS2, GJA1, TBC1D9, H1-0, MAP7, AQP1, JCHAIN, FGFR3, GPX2, CHAC1, HHEX, RNASE1, CAV2, SRGN, C1QB, CPA3, NID1, PCK1, SERPINB5, FOXF1, XK, SOX9,
DES, XPO7, CD40, ADRA2A, CFD, RNPS1, SLC37A4, PAFAH1B1, VCAM1, CCL19, STOM, IGF1, ALDH1A1, WNT5A, LRRC17, VPS72, TGFB3, COL3A1, CCNF, CHN1, KRT17, COL15A1, ACOT7, ACKR1, CDH5,
RGS5, PDE2A, SEMA6A, GNG11, TMSB15A, PRSS3, TBL1XR1, CD93, PPP1R3C, TSPAN7, MTUS1, AKR1B10, CST3, TMEM176B, CFH, MARCHF8, ARNT2, HIC2, FSTL1, ADGRG6, TPM2, LANCL1, HBB, FGFR1, WDFY3,
PLEKHA5, DHRS11, OLFM4, OGT, EGLN3, HSD17B2, BTBD3, CXCL13, AKR1C3, TPBG, MTCL1, PDGFRL, PBX1, GOLM1, FAM13A, TCIM, GIPC2, EEF1A2, SCGN, MAP4K4, DCXR, CDCA4, FGFR2, CLCN3, SEPTIN10,
ACTB, C1R, SMCO4, GAA, CPB1, RPS4Y1, BDNF, KRT18, DUSP7, ETS2, GATM, PHKA2, PLXNC1, UGT2B17, KIAA0232, ANPEP, TFF1, CPS1, UGT2B15, UGT2A3, CPNE1, CHN2, SLC39A14, IGFBP4, PCGF3,
SLC20A1, PGF, MAEA, ANKS1A, KRT20, FKBP1B, CTSC, UNC13B, CHST15, MBOAT2, PLVAP, ACVR1B, SELENBP1, APOLD1, ACKR3, WDR7, RAPGEF2, MYO1D, COQ8A, TENT4A, LGALS4, TAGLN, SLC24A3, CADM1, FABP1,
CRIP2, CLIC2, RBFA, SLC16A1, HYOU1, CSF2RB, PIK3C2B, ERG, WFS1, SEMA3F, ACTC1, NTRK2, PPARG, SLC22A5, NDNF, ZNF532, KRT1, CLCA2, DDX10, FBXO21, CXCR4, AASDHPPT, KCNJ2, CDH17, SERPINA1,
COL14A1, GSTM3, SELE, ACSL5, PLCB3, SNX7, THOC6, TSPAN4, DNASE1L3, MSX1, RASIP1, GIMAP4, UBL4A, CDC25B, NR1H3, BMP6, BMP2, HSPB8, SERPINA6, WDR13, KIF18B, FRY, FARSA, RAB8A, ABLIM3,
FAM193A, CYP3A5, FTO, MFAP2, FERMT1, DAAM2, A2M, MGLL, TXNL4A, SIK1, IL15, CDIPT, AKR7A2, PDZK1, SLC26A3, MAN1A1, FRZB, SERPINB9, DLK1, OLFM1, PDIA4, RTL8C, MMP2, UBE2E3, CBX7

Link: https://ncbi.nlm.nih.gov/gene/1137
